# LJP006 PC3 24H-NVP-TAE684-10

Organism: Homo sapiens
Source: Enrichr library LINCS L1000 Chem Pert
Set type: genes differentially expressed after treatment with a drug or compound
Resource: https://clue.io/

Up-regulated or higher (143):
ACAT2, ACLY, ACSL3, ADAM8, AGR2, ALDH2, ALDOC, ANK3, APOD, AREG, ATP9A, AZGP1, BAZ2B, BCAS1, BIRC3, BNIP3L, CAPN1, CD55, CDKN1A, CEACAM6, CFB, CITED2, CPD, CPM, CRIP1,
CTSA, CYP4B1, CYP51A1, DDIT4, DEPTOR, DHCR24, DHCR7, DNAJC12, DSP, DUSP1, DYNLT3, EFNA1, EPHX1, ERBB2, ERBB3, ETV1, F5, FDPS, FLRT3, FOXO4, FXYD3, GNAI1, GOLGA8A, GOLGA8B, GSE1,
GSTA4, H1-2, H2AC25, H2AC6, H2BC21, H2BC4, H2BC5, H2BC8, H3C10, HMGCR, HMGCS1, HPGD, IDH1, IDI1, INSIG1, IRF7, KAT6B, KLF5, KRT17, KRT7, KYNU, LCN2, LDLR, LPIN1, LSS,
MAP1LC3B, MEIS1, MIR22HG, MLPH, MMP1, MSMO1, MTSS1, MUC1, MVP, NDRG1, NEU1, NFKBIA, NR4A2, NSDHL, NXN, PCP4, PDZK1IP1, PELI1, PERP, PNRC1, POSTN, PPL, PROM1, PTGS2, PYCARD,
RARRES1, ROBO1, S100A14, S100P, SC5D, SCD, SCGB1D2, SCGB2A2, SCNN1A, SEC24A, SELENOP, SERPINB1, SFTPA2, SLC2A3, SLC44A4, SLC4A4, SLC6A14, SMPDL3A, SOX4, SPAG4, SPDEF, SPON2, SQLE, ST6GALNAC2, TANK,
TCN1, TFF1, TIPARP, TM7SF2, TMEM41B, TNFAIP2, TNIP1, TOX3, TPP1, TRIM29, TSC22D3, TSPAN1, TSPAN8, TXNIP, VCAN, VEGFA, WIPI1, YPEL5

Down-regulated or lower (186):
MT1M, FBXO5, TTK, DNMT1, PSRC1, CEP55, GINS2, NSD2, DCK, HMGB2, CTNNAL1, NEIL3, BIRC5, MSH2, SPAG5, LMNB2, RAD51AP1, DBF4, RFC3, KIF14, CKLF, RRM1, PRIM1, ZWINT, EFEMP1,
MCM7, POLD1, PSMC3IP, PDSS1, ORC6, RFWD3, SKP2, SERPINE2, KIF15, P3H2, TOP2A, WDHD1, PBK, BUB1B, ZWILCH, DLGAP5, CKS1B, RCC1, GAL, CHEK2, ESPL1, CENPN, USP1, CDC45, MYBL1,
UCHL5, ANP32A, NCAPG, PRC1, SHCBP1, DPYSL3, MCM10, GTSE1, AURKB, ARL4C, TYMS, TIMELESS, NCAPD2, OIP5, HSP90AB1, H2AZ1, HJURP, LIG1, SUV39H1, ORC1, RPA2, CDKN2C, FOXM1, MCM2, MAD2L1,
TIPIN, RFC5, NUDT1, RFC4, RAD51, GINS1, CDK4, RFC2, BLM, SYNCRIP, TK1, PSMC3, DTL, RACGAP1, CENPF, RNASEH2A, PCNA, FOSL1, NCAPG2, RANBP1, CDKN3, GINS3, HOXB7, CENPA, ATAD2,
LSM6, IGFBP3, KIF11, NCAPH, AGPAT5, BUB1, ABCC5, CDK1, CDC7, CDC6, SNRPD1, DONSON, CDK2, YKT6, ANP32E, CCNA2, PLK1, SKA1, BRCA1, MCM4, CDCA3, TMPO, MCM5, MTHFD1, CCNF,
WDR76, FANCI, CACYBP, KIF18A, HSPD1, MELK, CENPE, UBE2S, ODC1, MCM3, AURKA, ADRB2, NDC80, TRIP13, EXO1, NEK2, KNTC1, SPC25, PCLAF, FANCG, RMI1, POLE2, KIF23, LMNB1, DHFR,
NUSAP1, STIL, STMN1, E2F8, CDT1, HELLS, TPX2, UBE2C, RRM2, RAD54B, KCTD12, PRKDC, MYBL2, HSPA8, VRK1, EZH2, FEN1, CENPU, CSRP2, DNAJC9, CAV1, CHAF1A, CCNE2, MCM6, TSPAN7,
DSCC1, CDCA8, PLK4, SMC2, MIS18A, NETO2, ASPM, ASF1B, MKI67, KIF18B, GINS4
